4-PPBP
Homo sapiens, Harmonizome dataset LINCS L1000 CMAP Chemical Perturbation Consensus Signatures

Set type: small molecule perturbation
Association: gene-small molecule associations by differential expression of gene following small molecule perturbation
Measurement: gene expression by L1000 assay

Increased expression (209):
HP1BP3, DCAKD, AMZ2, DNAJC7, BCCIP, DDOST, RABEPK, OSGEPL1, PAFAH1B2, PIGR, JAM3, GART, NDUFA7, SNRNP25, CWF19L1, ATG12, GTF2H1, EIF5A, SLC6A13, CZIB, HLA-DOA, NME4, MTHFS, IL19, PIBF1,
ADH1C, MOCS3, CFAP70, NFYA, AP3B1, ORC3, SNRNP40, PAM16, RPL8, EXOSC5, FAM216A, PTENP1, MS4A12, LGALS2, RPE, LSM4, ENOSF1, HYDIN, SMU1, ELAVL1, IMPG2, DZIP3, RGS19, ITGA6, SLC9D1,
RNF130, STK16, ACLY, ABHD17B, METTL5, KRT37, MDM4, ARPC1A, RAB5C, LIPF, DUSP1, GLRX3, FSHB, RSL1D1, AJAP1, TBCE, EIF2S3, CYB5A, AKT2, SSR3, GOLIM4, HDAC3, KCNS1, C11orf16, EIF4EBP1,
MYOG, FXYD6, BEST2, KRT10, CAPN6, AK2, MAPKAP1, CAPZB, HOXA3, CRH, GNS, AGK, KIF5B, LILRA4, KCNH2, YIPF5, CHCHD3, RAD52, ERCC8, DNASE2, APLP1, RSU1, GKN1, MAPK14, POLR2J2,
ABCB11, PDK1, MTA2, PLA2G10, TOMM22, GNL3L, SSR2, NIPAL2, RAC3, ENTPD2, FABP6, SELENOW, EAF2, FUT7, C1QBP, KCNAB3, ACAT1, B9D1, DFFA, PDSS1, DNAJC10, UCHL5, HMGA2, CALB2, XRCC4,
CDC37, PIGP, THRAP3, HLA-DRA, GUCA2A, ATP5PD, DEFA6, YME1L1, MADCAM1, CA5A, GLUD2, CTNNA1, MYO1C, SAE1, PLAAT2, NDUFA8, FDX1, SULT4A1, CYP20A1, XYLB, SSR4, HNRNPUL2, METTL8, TSR3, PXMP2,
COTL1, SRSF10, URI1, BCS1L, KMT5A, ACKR2, ABI2, CRADD, CARTPT, UQCRFS1, STT3A, UBE2G2, ACTC1, NNT, FOXL1, TRNAU1AP, ANXA6, TBX10, PTER, PRPS1, CCT2, RAB32, KRT76, GPR52, WDR55,
WDR76, ARL3, CANX, CD33, ITM2C, CHRNB1, ATP5F1C, PRMT2, NUBP2, ADTRP, DPH5, TNS4, TIMM10, DNAJA4, HACD3, SLC2A4RG, UBAC1, VPS53, LMAN1, MECR, SLC4A4, RAB3IL1, CD48, ZC3H15, ACSM5,
CRACDL, GPR162, WDR1, SNRPD2, HSPB1, RBBP4, DIXDC1, HINT1, RPAIN

Decreased expression (200):
ATMIN, TRIB1, PIM1, CAMSAP2, ACSL1, E2F3, BAZ2B, TMX4, AREL1, KLHL2, MSH6, CRNKL1, SLC25A44, PFKFB3, SLC6A2, GFPT2, DPYSL3, PTPRA, MAP3K4, PDGFRL, IL1R1, GCH1, EGR3, BCL3, PPP4R1,
PHLDA2, ICE1, MMP2, TSN, BCOR, IRF2, NFATC2IP, LINC00667, PANK2, ZNF813, PPP2R1B, SPAST, MTMR3, SECISBP2L, LPGAT1, HOMER1, C5orf22, APOD, LCMT2, GAPDHS, ZNF266, LGALS14, TM9SF2, HIVEP2, ADCY1,
GNPTAB, ZNF443, WWP2, SOCS3, DCN, RGS17, C2orf42, SRSF11, DDRGK1, TRIP10, RNF144A, ACBD3, CDIPT, LIF, MPRIP, SP2, ZCCHC14, RNF19B, PAPOLG, IQSEC1, FBLN1, RBM15, CYTH1, MAP3K9, BGN,
AGFG1, WDR44, MIOS, NFYC, EPB41L2, ZC3H12A, ELMO2, AP5M1, PRPF3, UBE2D1, NUP50, ARHGEF12, GOLPH3, PPP2R2A, HECTD3, FOSB, VPS4B, PAEP, RNMT, TASP1, ZNF329, NBL1, TBPL1, MED14, URGCP,
MED23, ZNF451, ZNF268, EGR2, API5, MTMR9, BTBD18, USP22, SOS2, DUSP4, TRIM33, OXCT1, FDFT1, MAPK1IP1L, PPP1R9A, MRFAP1L1, PRSS16, FRMD4B, KCTD13, CRYBG1, SIRT1, SCNN1A, CTCF, MON1B, GOLGA8A,
GOLGA8H, BAG5, GPR137B, COL1A1, ZNF112, MMP19, APPL1, ZNF432, GABRE, RABGGTA, RAB6A, NHS, BAZ1A, PSEN1, TMEM87A, ELF4, CBX3, GREB1, CENPT, SUSD6, RESF1, CELSR2, KBTBD2, PPP1R16B, SPATA2L,
RRBP1, EHD1, NCOA1, OTUD4, PTHLH, ZNF180, TMEM50A, ZNF764, EDC4, DUSP6, CLK2, TBC1D10B, RLN1, NOL4, G3BP1, ZC3H11A, SF3A2, SGPL1, MIA3, NPAT, KAT6A, DNAJB12, RLN2, SYNJ1, GLDC,
SNRNP35, MINK1, FOSL2, NAB1, FAM3C, HECTD4, RSBN1, ASTE1, USP1, PRDM2, MXRA5, VCPKMT, TOMM70, WWC3, RAE1, TFAP2C, THBS2, GCC2, RAI2, PHLDA1, PDLIM5, KDSR, EGR1, CACNG4, SF3A1
